Organism: Homo sapiens
Source: Harmonizome dataset LINCS L1000 CMAP Chemical Perturbation Consensus Signatures
Set type: small molecule perturbation
Association: gene-small molecule associations by differential expression of gene following small molecule perturbation
Measurement: gene expression by L1000 assay

Increased expression (254):
NRN1, PRMT8, FGF14, KDM6B, USP27X, LCK, LPAR2, TENM1, AHDC1, FOXI1, EFHD2, FZD7, KRT81, MAP3K11, MAPK8IP3, CUX2, TCP10L3, IRX4, HIP1R, TLE2, GTPBP1, ETV5, BMERB1, RIT2, CABIN1,
COL6A3, VPS37B, EN1, KCNE1, GPR63, ZIC1, ATP6V0A4, PRKN, NAV2, KIRREL1, SIPA1, TNFRSF25, COL6A1, TNPO1, CTAGE11P, RBM8A, VASH2, KCTD13, SEMG1, ADARB1, STC1, MROH7, SH2B1, SIRT4, HTRA1,
ELOVL6, SUN1, PCDHGA3, F12, PHLDA1, IGF2BP2, PTPRK, PMM2, TCF7L1, PPP2R5B, PPFIA4, TFAP2A, MAP1B, KRT31, DUSP6, COL6A2, CACNG4, NPTX1, KRT35, SLC1A6, OPCML, MINK1, RFPL2, RIMS1, ACTR3B,
GGT1, CRYGA, RFNG, USP10, GCNT2, KCNIP1, EFS, BRINP1, MMP20, GRID2, ARFIP1, HAS2, NFIC, FKBP9, CD3D, AFAP1, TFR2, CENPT, ST3GAL1, CDON, RGS17, TPST2, COL1A2, NFATC1, ESRRG,
MC3R, JMJD4, DLGAP4, PRKAR1B, ASB9, SSBP2, RBL2, LGALS3, NCOR1, MGP, NEUROD1, CACNG2, CENPBD2P, APBA2, HOMER3, EGR1, DLX4, CACNG1, STAB1, RBFOX2, PTPN4, DEXI, CLEC3B, SCAMP4, GABRA6,
PEPD, TIMP4, SPTLC3, IGFBP6, SOAT2, AFF3, CA10, GSTT1, CYP2A6, FHOD1, SPARCL1, RIC3, TRIB2, MAGIX, CFP, NEK1, JARID2, MGRN1, TLX3, ADD2, ROPN1B, WDR45, ZAP70, IGFBP1, PHKA1,
AZGP1, IER5, CRX, FOSL1, ERBIN, ARIH2, PLXNB2, IL27RA, DCLK1, GLOD4, DGCR8, CD7, AKR1D1, SPHK1, ZGPAT, GNA11, SF3A3, TSN, GLP2R, CACNA2D1, NR1I3, KAT2B, SPI1, CD3E, TRPM8,
STIM1, THPO, SPRY4, ABHD2, NOL3, PRSS50, LOC155060, TRIM2, PXDC1, IL11, BCL3, NPRL3, NT5M, NDFIP1, SMUG1, CDH18, PLOD1, MTTP, TBC1D8, ABCC6, GABRB2, ARNT2, GAS2L1, LMNA, ITGA5,
RNF216, SMG7-AS1, APP, KLF15, TES, RNF40, HERC2P3, SDCBP, DPEP2, UPP1, LARP4, TWNK, ENG, GS1-600G8.3, SNHG3, COL18A1, VEGFA, IL11RA, FABP7, MEA1, DUSP4, SYCP2, ST8SIA5, ARF3, CAMSAP2,
PIP, LINC01278, CALML5, EYA1, KCNJ3, DMBT1, KAZN, ACAN, RNF24, MECP2, DTNA, INPP5K, WSCD2, MAP3K3, TTC19, CSPG4, PTPRF, HGS, ZZEF1, MAPRE3, ATP11B, TOM1, KCNH6, ADAM9, TULP2,
ARHGAP29, ACADVL, CARD9, RO60

Decreased expression (201):
SEC61A2, VAV3, P2RY14, CFAP70, VWA8, ZNF16, ALS2CL, TMEM164, CACNA1D, LRRC42, PRDX6, ZFP64, BARD1, CDCA4, SLC18A2, POLA1, DONSON, CARD8, NOX1, E2F8, KIF5A, PLEK, RPL7, HOXA11, VAPB,
MTMR4, SPON1, TBC1D2B, RNF130, PEAK1, LAMP5, LAMA3, ASF1B, MFF, ANO10, STRN, KLHL9, ZNF304, PGR, NHEJ1, RPL28, PIGC, HTR1E, ZBTB39, PTCRA, CFLAR, GAB2, RPL15, VTI1B, PTGS1,
ESD, RPL18, APOL2, TDP1, ARAP2, CCN3, BDH1, APBB2, PLEKHF2, AP4S1, VPS33A, CDC16, RPS3, GAD2, MAN2B2, NDUFA3, EIF4EBP2, BORA, IHH, PRY, CIITA, CRYZL1, GLE1, PPP3CA, STOM,
MAPKAP1, WDR41, RNF139, SEPTIN11, SPAG4, AGPS, RCHY1, SLC2A8, RPS21, SIAH1, CD80, TMPO, RPL14, CSTF3, NDC1, FBXO9, ZNF337, SERPINA1, SAE1, CALM3, WNT4, CENPO, CLDN1, PARP16, ATAD2,
RPS8, PTENP1, SEPTIN8, ZC3H14, SIAH2, CCNG1, SPINK1, FBXO46, EEF1B2, CH25H, DOLPP1, AOPEP, PDZD8, AMOT, MYL10, COIL, HNRNPF, SQOR, NFYB, BNC2, RPS14P3, WASHC5, CHRNA2, ZNF552, ADIRF,
CDC123, SH3PXD2A, RPS6, ZFTRAF1, LILRA4, LSM2, KIF25, ASH2L, MAP2K5, PRKAR2A, ATF7IP2, R3HDM1, SPCS1, UBE2V1, ADAMTSL3, SLAMF8, PJA1, KMT2D, BICDL1, TBX19, MPPE1, QDPR, BHLHE41, IER3IP1, SNRPD2,
ZNF35, AOC4P, CCL11, HTR2B, PUDP, GIT1, ABCG4, ABRAXAS2, QRICH1, RPL24, KCNA4, FBN1, RNF185, EGFL6, ZSCAN5A, PRDX4, RABL6, ARHGAP1, ZBTB14, WNT2, PDCD6IP, ACAA1, DBR1, WARS2, DDOST,
OSBPL9, SPAG1, STIMATE, TFG, THTPA, HAND2-AS1, EBAG9, MLH1, FERMT1, PARP6, MMP28, MYL7, TRAFD1, CD70, RBM19, FTO, OCA2, RAB2A, MAPRE1, DARS2, EIF3H, PHOX2B, RPL29, SCAMP2, TRMO,
NDUFS3

Gene list: BRD-K51295743
